Gene list: PKP1
Species: Homo sapiens
Database: Harmonizome dataset LINCS L1000 CMAP CRISPR Knockout Consensus Signatures
Description: plakophilin 1. This gene encodes a member of the arm-repeat (armadillo) and plakophilin gene families. Plakophilin proteins contain numerous armadillo repeats, localize to cell desmosomes and nuclei, and participate in linking cadherins to intermediate filaments in the cytoskeleton. This protein may be involved in molecular recruitment and stabilization during desmosome formation. Mutations in this gene have been associated with the ectodermal dysplasia/skin fragility syndrome. Two transcript variants encoding different isoforms have been found for this gene. [provided by RefSeq, Jul 2010] (NCBI Entrez Gene Database, 5317)
Link: https://ncbi.nlm.nih.gov/gene/5317
Set type: gene perturbation
Association: gene-gene associations by differential expression of gene A following perturbation of gene B
Measurement: gene expression by L1000 assay

Increased expression (250):
RPS4Y1, GATM, KDM5D, EIF1AY, CHN2, FABP1, AOC1, TFF1, PAK1, TMEM176B, EPHB2, RB1, OLFM4, FCGBP, SLC25A13, CAMK2N1, GPM6A, CASP10, PLN, ZNF589, HNMT, TMT1A, OXA1L, CXCL12, PLA2G2A,
ACTG2, PCK2, PBX1, INSM1, TMEM176A, MEN1, ABCG2, PIP5K1B, NLGN4X, MAB21L2, MS4A6A, H2AZ2, TFDP1, CPVL, SUB1, NR2F1, FBP1, MEP1A, SERPINF1, SORD, AKR7A2, DPYD, LAMP5, SLC25A6, LGR4,
PSIP1, NANOG, RPS5, ACE2, HMGB2, REG3A, HEATR1, SLC27A2, ODAM, ALDH4A1, CDC20, AGR2, ACKR3, DHFR, FRZB, PCK1, L1TD1, XPO7, GALNT6, APOM, COL18A1, CEACAM5, JCHAIN, SUMO3, SLC4A4,
TRAPPC3, QPRT, COL14A1, RNASE6, ASF1B, OLFM1, PDZK1, MS4A4A, PIPOX, ATP2A3, KCTD12, GAP43, CIZ1, IGF1, THY1, GTF3A, FNBP1, CCR2, LGALS13, EEF1D, DLGAP5, CPE, KHK, SET, OIP5,
SEPHS1, MUC5B, ALDOB, GATA6, PWP1, SLC37A4, HEPH, IMPDH2, GMDS, ATP5F1D, H1-10, KIF20A, CCNA2, HAUS4, CPS1, PRC1, PTP4A2, TOX3, HADHA, ACOX2, HSD11B2, APEX1, ARPP19, CLNS1A, VPS28,
VCAM1, PTGIS, UGT2B17, SI, LEFTY1, FOXM1, AMMECR1, SLC47A1, RGS5, PBLD, TADA2A, EPRS1, FAM120A, SORL1, ITSN1, WFDC1, RARRES1, PCSK1, CPOX, GNAQ, AKR7A3, MTA1, FABP7, FGL2, PNMA2,
A1CF, C7, SLC39A8, DMD, MTTP, LITAF, PAH, DMAC2L, ABHD10, SHLD2, IQGAP2, BIRC5, FBL, IPO5, DACT1, LOXL1, GYG1, MAP2K6, MPHOSPH9, APOC2, PTGER4, MEIS2, TMPRSS4, TCEA1, SLC26A3,
CREB3L1, LYZ, PBX3, KAZN, CDH11, LMNB2, B3GNT1, PKP2, CERK, DHRS11, ESD, CXCL14, SMAD6, STON1, EIF4E, PRKCA, HNRNPD, PODXL, ANAPC15, TP53, MMP12, TMEM38B, LSM5, FZD5, TSEN2,
KLHL23, ZMIZ1, RXRA, MYBL2, DIXDC1, PLA2G5, CLCA1, PIR, PRR5L, ENO2, FLNA, CSE1L, PXMP2, AKR1A1, DEFA5, PEBP1, F3, EIF4EBP2, ELOVL6, HS2ST1, ACTB, SKP2, SNRPA, AKAP8, PREB,
MYRF, PYCARD, KCNMB1, ANOS1, ELP1, GREB1, AK4, CHGB, DEFA6, VWA8, KIF1B, SLC5A6, NEUROD1, SDC1, ISOC1, NUSAP1, GPX2, ASMTL, CALB1, AKR1C3, KCNQ2, CASP1, PSRC1, CD93, LGALS4

Decreased expression (249):
HSPA1A, XIC, TFPI2, ATF3, CXCL8, TSPYL5, CHP1, EMP1, AREG, CD9, IFI6, GADD45A, KRT15, BTG1, IFI27, LAMP3, RGCC, KRT19, HMOX1, CYP4B1, SAT1, PFKFB3, EGR3, SIK1, CXCL2,
UBE2L6, TM4SF1, ISG15, UCHL1, KRT17, SERPINB2, MMP7, FN1, MIR22HG, ACSL1, GNG11, MX1, CDKN1A, KRT5, PXDC1, PLAUR, PMAIP1, CHI3L2, S100A2, IL1B, TACSTD2, ARHGAP29, CD55, ADM, EGR1,
RND3, CXCL13, CD59, GPNMB, CXCL1, MYO6, DSP, ECM1, NAMPT, MEF2C, VTCN1, KRT14, PELI1, G0S2, TRIM22, RIT1, KRT23, TSPAN13, IFRD1, CD83, DDIT3, MICAL2, BEX4, TIPARP, DYNLL1,
KRT18, NR4A2, MET, MAP1LC3B, PTP4A1, DUSP1, NRIP3, AZGP1, LRPAP1, IER5, TNFAIP3, TLCD3A, CSTA, HBEGF, CNN3, BTG3, SPRR3, BIK, P4HA2, HSPB8, TCIM, CLEC2B, CHAC1, PEG10, LBH,
SCPEP1, PRKAR2B, SCGB1A1, ANGPTL4, QPCT, SCEL, PPP1R15A, JAG1, SMURF2, CLDN1, SORBS2, TXNDC9, INPP4B, ANXA1, GPRC5A, TGFA, MCL1, DUSP5, GLRX, SFTPD, RAB11FIP1, NEU1, JUNB, SYNE1, ANKRD11,
EFNA1, STC2, CITED2, PRAME, DUSP2, NFAT5, TRIB3, SLC38A1, MAFF, ELOVL5, SERPINB7, RALA, HSPA6, RAB13, PKP1, MYC, MXRA7, TSC22D3, TPST2, GABRP, SLC2A3, MMP9, NPY, DOCK9, LTF,
NR4A1, KLHL24, GABARAPL1, IL1RN, HSPB1, OAS1, WSB1, SP100, SLC7A5, INPP1, IL7R, RIN2, ASPH, CRABP2, PDP1, ARHGEF2, CHIC2, NNMT, ABHD2, NFIL3, SIRT3, ATG101, LMNA, FIS1, PFDN2,
TUBB2A, YRDC, QSOX1, FHL2, INHBA, GEM, GJA1, UBE2H, THBD, PLS3, TNFAIP6, MYO1B, BUD31, GBE1, MSMB, FOLR1, TOB1, VPREB3, WIF1, TCEAL9, KLF9, PER1, PSMB8, RRAGD, ZFP36,
S100A11, VGLL4, SLC25A14, DUSP14, TGIF1, KLHL21, SLPI, ZSCAN18, RIPOR2, FOSB, IKBKE, TAP1, MYOF, BBX, TNFRSF12A, LAMC2, DYNC1LI2, CST6, CCN2, ZNF331, PERP, RGS16, MCM2, MAGED1, IFI16,
B4GALT1, PNKP, CLDN4, FADS3, CD52, TRIM38, RHOB, TSC22D1, EREG, CREM, RASGRP3, SPP1, SWAP70, NUPR1, COL4A1, YPEL5, H2BC12, GSN, COL2A1, PHLDA1, IFIH1, HSPH1, ISG20, MYBPC1
